Organism: Mus musculus
Source: Enrichr library RNAseq Automatic GEO Signatures Mouse
Set type: genes differentially expressed between conditions of a GEO RNA-seq study

Up-regulated or higher (250):
GM21962 Slfn9 Gm42718 Acer3 5730480H06Rik Ces2b Nup93 Fcgr1 Slc9a9 Muc15 Med13l Calb1 Gadl1 Gm15237 Hmmr Shank2 Ap1s3 Prdm4 Slc38a6 Gm6211 Angpt2 Gmcl1 AC182748.2 Gm2011 Acot10
Grk4 Thsd7a Gm14735 Adcy2 Hectd2 Nrg3 Cep128 Pign GM10040 Gm11960 Dynlt1c Gm17205 Dynlt1b Mbnl3 Nopchap1 1700086D15Rik Or12j5 Acadsb Tmem245 AC132444.6 Gm21759 Zfp738 RP23-354L15.1 Spaca6 Prag1
Gm18325 E2f7 Sik2 Awat2 Gm43540 Hsd17b13 Cd200r2 Gm17132 Tbxas1 Prickle2 Ppp3r1 Scel Or51ab3 Frmpd3 Mterf3 Il5ra Mrgpre Reg2 Celf2 Gm6480 Tmem72 Zfp1009 Gm45038 Ccser1 Prl8a1
Mtss2 Gm18186 Ankrd63 Ryr1 Tmprss11b RP23-281F13.1 Fchsd2 Il18rap Gm5590 Slit2 Gm21244 Pcca Txk Nom1 Sec24a Prdm11 Srsf4 P2ry14 Ifit1bl2 Lpar2 Ccl5 Sorbs2 Gm2163 Camk2n1 Gm13301
Syn3 Kif21b Zfp459 Dcx Cyb5r4 Itga4 Gm15828 Zfp488 Gm44715 Rdh1 Acss3 Ndnf Skint8 Shank3 Ahr Usp28 Cacna2d1 Gm42669 Gm42927 Nav2 Gm13722 Prlr Phxr2 Uty CT868723.1
Paqr3 Rrm1 Gm13323 Nox4 Strc Zfp791 Triml1 Hsf5 Cpa6 Fus Zmat1 Zcchc9-ps Klhl29 A330044P14RIK 5530401A14Rik Gm43960 Pitpnb Gm15916 RP23-417L14.6 Gm28929 Ifi213 Polq 1700128F08Rik Cacna1b Gm37515
Gm5316 Gm12895 F830016B08Rik Pisd-ps2 R3hdm1 Or6c220-ps1 Gm37601 Kctd16 Cxcl15 Cxcr2 Plekha4 Lrtm1 Neurl3 Gm44845 Cacna1c Lpl Ehf Gm42715 Adamts3 Zfp429 Nmd3 Pi15 Gm42857 Eif2ak2 Pkib
Gm11879 Pycard 4930578G10Rik Tmem14c Xirp2 Gm14569 Prdm8 Ids AC182748.3 Rad1 Lrrc42 Traf5 Mrgprc2-ps Psg29 RP23-402O17.1 Slc6a18 Tyms Fndc9 Gm17137 GM10025 Pot1b Gm12896 Fgd4 Tmem181b-ps Senp7
Gins2 Gucd1 Scin Abca4 Tnfrsf22 Prex1 Gm3052 Rfx3 Gm3883 Zkscan2 Col22a1 Myo1b Mab21l1 Cimip5 Gsta3 Slc24a4 Glrx2 Grk1 Ms4a4b GM21833 Gm16223 Pde6h Gm14824 Slc9b2 Gm10600
Gm28362 Acad9 Xpnpep1 Rnf212 Ube2l6 9930111J21Rik2 Arhgef18 Rmi2 Haus8 Csmd1 Ccdc30 Veph1 Egln1 Gm6882 D430019H16Rik Gm42785 Gm5108 Nckap5 Gm18716 Styk1 Grid2ip Gm13302 Casp4 Gm8956 Gm44578

Down-regulated or lower (250):
1110038F14Rik, Abcb6, Acadm, Adprs, Adrm1, Alms1-ps1, Ankdd1b, Aph1a, Apod, Arl6ip4, Arrdc3, Arsa, Ass1, Atad1, Azin2, BC005624, BC034090, Bcas1, Bmp4, Bsg, Cabp7, Calcoco1, Carhsp1, Catspere1, Cbln1,
Cbx2, Cbx4, Ccdc167, Ccng1, Cd151, Cd7, Cdh13, Cdk2, Cdr2l, Chchd5, Cldn11, Clybl, Cnpy2, Cntnap4, Col11a2, Col27a1, Col5a1, Cpm, Cpne7, Cpox, Csgalnact2, Csrp1, Cstb, Ctdsp2-ps, Cyb561,
Cyp26b1, D17H6S53E, Dctd, Dll1, Dmac2, Dmpk, Dnah7a, Dnlz, Dok4, Dph3, Dpp7, Dpy19l1, Dpy30, Dstn, E2f1, Ecsit, Edn3, Efhd2, Efr3a, Egfl7, Eid1, Emilin2, Entpd3, Erlin2, F5,
Fam167a, Fam219b, Farsa, Fezf2, Fgd5, Fignl2, Fkbp7, Flt4, Fnta, Frs3, G6pdx, Galnt6, Gins4, Gjc3, Gm10409, Gm14681, Gm17828, Gm20458, Gm20517, Gm28557, Gm3020, Gm5067, Gm5436, Gm5619, Gm6829,
Gm8213, Gm8226, Golph3l, Gpatch1, Gpr139, Gprc5b, Gsn, H4c3, Hapln2, Heph, Hic1, Hspa1l, Htr2c, Igfbp7, Ighg2c, Ighm, Ip6k1, Itga7, Jam3, Klhdc4, Klhl13, Klhl33, Lipg, Lrrc14, Lrrn1,
Lurap1l, Map1lc3b, Matk, Mcam, Mcm3, Med31, Mfsd12, Mif4gd, Mog, Mphosph10, Mrgbp, Mrpl10, Mrpl17, Mag, Mvb12a, Myh3, Nat8f4, Ndrg1, Nelfcd, Ngdn, Niban1, Nkx6-2, Npepl1, Cnp, Nprl2,
Npsr1, Nrp1, Nthl1, Ntng1, Ocln, Olfml2b, Olig1, Opalin, Oxa1l, Pa2g4, Padi2, Pals1, Paqr8, Parm1, Pcsk5, Pglyrp1, Phf5a, Phlda3, Plekha1, Plekhb1, Pllp, Plp1, Podxl, Polr1f, Pomt1,
Ppdpf, Prkaa1, Prss12, Prxl2a, Psma2, Ptma, Pwp2, Pwwp3a, Pycr3, Qpct, Rai14, Ramp2, Rassf9, Rgs12, Rgs5, Rpl7a-ps10, Rprm, Rps12, Rps6ka5, Rrp1, Rspo3, Rtkn, Sart1, Sdc2, Sdf2l1,
Sema3c, Septin4, Sgk1, Sgpp1, Siva1, Sla2, Slc25a13, Slc25a28, Slc35e4, Slc37a4, Slc39a3, Slc7a10, Smco3, Smg8, Sorbs3, Sox10, Sp6, Srp9, Srpk3, Srsf1, St18, St6gal1, Stard13, Stk11, Svbp,
Tab1, Tcta, Tek, Tle4, Tm2d3, Tmem109, Tmem209, Tmem63a, Tpm3, Tpst1, Trabd, Trappc2l, Trappc5, Tshz2, Ttc12, Ttc5, Upp2, Uqcc1, Ust, Vma12, Vwc2l, Zbtb16, Zbtb9, Zfpm2, Zfyve19

Set: Mature Motor Conditional Fezf2 GSE102365 1
Study: GSE102365
